# KDM3A

Organism: Homo sapiens
Source: Harmonizome dataset LINCS L1000 CMAP CRISPR Knockout Consensus Signatures
Set type: gene perturbation
Association: gene-gene associations by differential expression of gene A following perturbation of gene B
Measurement: gene expression by L1000 assay

lysine (K)-specific demethylase 3A. This gene encodes a zinc finger protein that contains a jumonji domain and may play a role in hormone-dependent transcriptional activation. Alternative splicing results in multiple transcript variants. [provided by RefSeq, Apr 2009] (NCBI Entrez Gene Database, 55818)

Increased expression (248):
JCHAIN, CIAO3, SPON2, PTGS2, IGFBP2, VCAM1, ESR1, TPSAB1, LRRC15, MMP11, CXCL13, CD200, SEMA3C, BRD4, PRAME, AMIGO2, COMP, GPNMB, ARNT2, MICAL2, ASPN, SNAI2, SLC6A8, POU2AF1, MAGEA3,
RRS1, TMEM158, LSM5, SLC7A8, IL7R, NVL, CCL19, ACP5, CCL5, CXCL9, AMDHD2, LTBP2, NPEPL1, CTSK, PDGFC, PLXNA1, GOLGA8A, ANPEP, KRT8, HPGD, PDGFRA, MYBL1, GNA11, ADO, TOB1,
SPINK1, MXRA7, LUM, CD40, AKR7A3, SEPHS2, DEGS1, TM7SF2, CTSH, TAX1BP3, MMP9, GZMA, SERPINE2, PLEKHA5, QPCT, CD8A, WT1, GNAS, EXOSC4, CHAC1, XCL1, HNMT, SLC25A1, CCR7, ISLR,
APOB, NUAK1, OSBPL10, LGALS2, TSPAN4, BCAT2, GAS6, AEBP1, MDK, SDC1, CHKB, PDLIM7, TCEAL9, CA2, STAT3, EIF5A, SOCS1, GPAA1, COL11A1, LDOC1, RAMP1, KRT19, GZMK, SI, LTB,
PLA2G4A, EHBP1L1, CD2, PLEC, JAG1, DNAJA3, MLF2, EXT1, SPINT2, CST7, TGFB1, CYP27B1, THBS2, TBC1D9, FBLN1, NMU, SNAP23, SLAMF7, EMILIN1, SGK1, FST, COL16A1, AKR7A2, PHB2, CBX6,
SERPINF1, FABP1, LTBP4, COL8A2, WTAP, MMP2, THOC6, RARRES2, C4BPA, F13A1, RBM47, TXLNA, ITGBL1, SLC50A1, ALAS2, GPR137B, ACAN, STK39, BAD, ZNF91, PCOLCE, SDC4, RUNX3, CLCN7, SULT1C2,
FKBP11, TRIB2, ENPP2, ZDHHC4, LDLRAD4, IL6, LIMS1, ANXA4, ERI2, COL6A2, COL10A1, NME3, RAB13, PF4, NXN, SUPV3L1, OPLAH, CPA3, TSR3, NKG7, A2M, P2RY14, BIRC7, DMBT1, RPS4Y1,
HLA-DPA1, HCRT, DLX5, ODC1, CLGN, AP2M1, CEL, KRT17, CREB1, PIK3CA, FGFR2, SMAD7, SHARPIN, THAP12, CTNND1, LOXL1, CDH11, THAP7, TRPM4, NDE1, LYZ, RIPK4, MARCHF1, MGRN1, MICALL2,
GZMH, THBS3, EGFL6, KLRB1, GZMB, GNLY, ANKRD11, PDPK1, ANGPTL2, CSF2RB, CTSF, WDR45, PMP22, ZNF768, SPON1, R3HDM4, THY1, TNFRSF17, CRISPLD2, CLEC10A, TMEM259, HES1, MRPL12, PSMF1, PTMS,
ACTN1, SEZ6L2, IL27RA, PGGHG, IL6R, MGAT2, CCL2, CLUHP3, LRFN4, ORC1, APOBEC3G, PLEKHM1, GNG11, PKN1, COQ8A, WFDC2, PLA1A, TMEM70, HMGN4, ELN, ZNF544, SLC20A1, BCHE

Decreased expression (250):
SSBP2, NEBL, ADM, MAP7, CDC25B, PBX3, WDR7, PTPRN2, RARRES1, TCIM, NAMPT, ASCL1, WASHC4, FABP5, ARHGDIB, ARID4A, NRCAM, STOM, S100P, RGCC, PMP2, RET, CEACAM5, BBOX1, ATP1A2,
AQP3, ABLIM1, ITM2A, PCSK1, OPHN1, NRIP3, ABCG2, GAP43, RHOBTB3, LRP4, TUBB6, SLC4A4, KYNU, CAV2, PLIN2, HILPDA, HSPB8, CXCL8, CYP1A1, SYT1, AUTS2, SLC5A6, CRYAB, CEACAM6, GPRC5A,
SCD5, SERPINB4, FABP7, ANXA1, CD163, MGP, SLC12A2, BAALC, PNMA2, HOPX, AKR1B10, SRPX2, DNAJC6, SIK1, SERPINB2, PHLPP1, OXA1L, CNTN1, OAS1, LMO3, DKK1, APOLD1, TFF3, CNR1, NPR3,
CD14, OLFML2A, MYOF, TIMP4, FCGBP, IFI27, MGLL, MALL, FGF13, TREM1, SPAG1, PELI1, BMP4, TUBB3, SERPINB3, MATN2, DST, RBPMS, ATP6V1D, GLUL, HBEGF, IFIT1, SLC2A10, IKBKE, GNAQ,
RGS5, GLIPR1, CASP10, PDK4, SLC2A3, KCNJ15, C2CD2, ANXA3, COBL, SERPINB1, FMO2, S100A8, ABAT, GPR37, MT1M, NTRK2, S100A9, VLDLR, LRRN3, EHBP1, HSPA5, ZIC1, DLK1, RCBTB2, PER1,
TENT5A, FOXE1, LIPG, OAS3, CYP2J2, DMD, FHL1, OAS2, ACAA2, GAL, ME2, SASH1, PRDX1, VSIG4, AKAP12, PDE4B, TUBB4B, ATF3, GALNT7, ATP2C2, SLC27A2, AGTR1, TUBB2B, ATP8A1, MAN1C1,
STS, COG5, NES, NEFM, PTPRD, SCEL, TMEM100, TTN, SLC1A3, ME1, REEP1, B3GNT2, ALDH1A1, RPIA, NOVA1, CHEK2, SLC35G2, OXTR, MEOX2, SLC6A1, KCNJ16, RALB, SLC22A4, SPATA7, PLPBP,
COMMD10, F3, PUDP, SPATS2L, QKI, MYBPC1, TG, PAN2, MAB21L2, GBP2, KLK6, SNX24, DPYD, TCN1, EPHB2, ACADL, SALL1, ISL1, PLSCR4, FAIM2, PALMD, SPRR3, GNAI1, ASXL2, MEG3,
DHRS9, SLC9A6, ACKR3, SYBU, DTNA, ATP8B4, CST1, POLR3G, CHGB, CYP1B1, MPPED2, TNFAIP3, NUDT9, FAR2, VWF, ELL2, NAP1L2, TMEM47, S100A7, LXN, PLP1, PITX3, SLC16A2, AHNAK2, MSN,
THSD7A, PLA2G2A, LAPTM5, STMN2, IFI44L, MYO1C, FXYD5, TRIM29, DDX11, ALCAM, SCAMP1, TRPM3, TXNL1, RBM34, AQP4, PELI2, FAM107A, CYP39A1, BAZ2B, TACC1, ACSL1, VSNL1, SYNM, USP6NL, NID2

Link: https://ncbi.nlm.nih.gov/gene/55818
